# PPIL1

Organism: Homo sapiens
Source: Harmonizome dataset LINCS L1000 CMAP CRISPR Knockout Consensus Signatures
Set type: gene perturbation
Association: gene-gene associations by differential expression of gene A following perturbation of gene B
Measurement: gene expression by L1000 assay

peptidylprolyl isomerase (cyclophilin)-like 1. This gene is a member of the cyclophilin family of peptidylprolyl isomerases (PPIases). The cyclophilins are a highly conserved, ubiquitous family, members of which play an important role in protein folding, immunosuppression by cyclosporin A, and infection of HIV-1 virions. Based on similarity to other PPIases, this protein could accelerate the folding of proteins and might catalyze the cis-trans isomerization of proline imidic peptide bonds in oligopeptides. [provided by RefSeq, Jul 2008] (NCBI Entrez Gene Database, 51645)

Increased expression (250):
RPS4Y1 TUBB2A DIPK1A BAMBI CSTA DEFB1 GRB7 AQP3 S100A7 BIRC3 NFKBIE ATF3 TNFSF10 NVL AKR1B10 CDH6 SLC6A8 GREM1 CCL5 IFI27 CA12 SLC4A1 KRT13 MAL RGCC
RGS1 S100A9 PDZK1IP1 H2BC5 PCK2 PRKAR2B CHP1 CLU TSC22D3 HSPB8 LPAR6 INA KLRB1 IFI6 IL7R DES CST7 DAXX PTGES UCHL1 TNFAIP3 IDO1 COCH TBC1D8 ISG20
MX1 JCHAIN ZNF185 RTP4 CAMK2N1 GALNT14 BID LBH PTEN UBE2L6 AHSP HBD GDF15 ATOX1 CRELD2 ADM CYCS SAMM50 SELENOW PSMB9 PHLDA2 MAOA BPHL FXYD2 ADIRF
NQO2 CHMP4A GPX3 RND3 IFI44L LYRM1 HTATIP2 S100A8 ITM2C ETFB KLF4 H2AC6 ISG15 DUSP5 HSD11B2 IRF7 RHCG LGALS3BP HSPA2 L1CAM TSPAN1 SCO2 SLC2A1 CRIP1 SERPINB6
IL2RG OAS1 NDUFB5 GPR183 JAG1 NT5E HERC6 COG7 AVPI1 CNN1 TMED3 CXCL2 SNAP25 PCOLCE2 COX7A1 DEPP1 IFIT1 CMAHP RSAD2 PTGER2 BHMT BLVRB RRAD PPP1R1A JUP
ALAS2 SSR4 GZMK FBXO28 CHAC1 UROD YPEL5 NKG7 PLXNB2 ACP3 PGAP3 TSC22D1 KMO HMGA1 CCR2 CD3D SLC3A1 H1-2 ENTPD1 TST STC1 GYPC DNAJB9 CD3E RELB
IGBP1 ZNHIT1 THOC5 SDC4 CXCL1 CCL20 TAP1 CHRDL1 CYTIP CFH STOM PDE4B HDAC9 CSRP2 KYNU PLEKHA5 APOBEC3B FGF13 PSCA LMCD1 ELF3 GADD45A DEGS1 CIB2 C1orf54
CXCL8 PACSIN2 AKT3 PI3 SLC22A4 ZNF277 PDLIM1 LYPD3 TPM2 CDH1 BLNK OASL XPO7 GUK1 EEF1A2 ALDH3B1 STMN2 REG1A HSPB1 PLA1A AHNAK2 CETN2 ATP6V1E1 LTB RNH1
RGS2 CA2 GSDMB ASS1 NDUFA6 SERPINB9 FGB PYCARD LRRN3 LXN RUNX3 LGALS3 CD36 NOP53 EAF2 GPR137B THBD MVP TOB1 S100P TRIM16 PRF1 NDUFA9 MSMB NME3
PLAAT4 MT1F TRIB2 SORBS2 KLRK1 IFIH1 CRYM CYP27B1 VNN1 CRYAB UFD1 CTSW ARL3 EXOSC5 PLK1 CNPY3 ATXN10 PCK1 PLPPR4 CUTA CD27 SEMA3F DHDDS DNAJB4 BTG1

Decreased expression (250):
SIRT3, DHRS2, SELENOP, XIC, ESR1, CADM1, NKX2-1, ADI1, SC5D, SORL1, DAPK1, CHI3L1, SFTPA2, APLP2, SRSF1, SFTPB, DHCR24, MMP2, PCP4, CHD7, SNX7, HAS2, NFATC3, SPIN1, RHOBTB3,
PEG3, LPCAT1, CDH11, ABAT, F13A1, HMGCS1, IPO5, EIF4G1, NBPF10, DKK2, HYOU1, GAS7, CTSZ, ANXA3, GLS, SCGB1D2, SCD, SMC1A, HS3ST1, PPP1R13B, HOXC6, APOA1, ABHD3, LRIG1, BLTP2,
NDNF, FABP7, CPD, HACD3, ABHD6, FBXO21, DPYSL3, COLEC12, GLUL, MYO5C, MYBPC1, HMGB1, TM4SF1, SPRY2, SFTPC, GOLGA8A, SPINK1, FAM169A, CALCA, PRKDC, SKP2, IL13RA2, DKK1, CDCA4, FBP1,
CTNNAL1, SGPP1, DHCR7, SLC1A3, COMP, CPE, NDP, TFF3, WLS, UGT8, AHCYL1, HNRNPA2B1, FUT8, MERTK, IQGAP2, NKX2-2, TRIM44, PKP2, CCNB1, SEH1L, FAM120A, CDK5R1, GOLM1, TAGLN, COL4A3,
STC2, TPBG, RAD21, ERBB4, WSB1, NLGN4X, GTF2I, DLG1, RDX, SIPA1L1, DUT, RBM12B, BGN, STIP1, PDGFC, CEP55, SLC39A6, CFI, MYBL1, YAP1, HIPK3, HSD17B11, IFRD2, MICAL2, CD99,
IMPA2, MSX1, RPS6KA2, RUFY3, LGR4, AURKB, DCPH1, NEAT1, WT1, DDR2, CHIT1, PPFIA1, WWTR1, SCARB2, RAB2A, GPC3, TLE4, SNX1, VPS72, DNAJC10, ENPP1, DICER1, SCUBE2, LGR5, PHACTR2,
CSRP3, KCTD12, GNA11, GPI, PDIA3, NCOA3, MAN2A1, NNT, HNRNPA3, ACAD8, CA3, ASCL1, SNTB1, BCL6, NTRK2, TLR4, PLEKHB1, SPARC, KLF3-AS1, SFRP4, ZBTB20, RAB14, EXOC5, CCNA2, PITX2,
CREBZF, PSAT1, SLIT2, SRPRA, LMNB1, MARCO, DSP, VTCN1, ZMYND11, PAPSS1, ATAD2, NOTCH2NLA, SYNE1, LOXL1, SETD6, BEX1, BTBD3, TMEM135, PTPRE, ATP8A1, LAPTM4B, HNRNPDL, PAX6, TNS3, FBN1,
TARDBP, CD164, RGS13, FADS1, PBK, CREB3L2, COL1A2, PCSK1, CTNND2, C1QB, PAFAH1B1, SCRIB, TAF1D, FST, BCAT1, PRRC2C, LRRC15, PCF11, PPP4R3A, HNRNPA0, HS2ST1, DIRAS3, ABHD2, FBN2, PCSK6,
GASK1B, HNRNPR, ELAPOR1, TNNC1, CCT5, GAS2, SON, CASP10, FUS, MBIP, JAKMIP2, PGC, SMARCA1, WDR19, PSD3, LMAN1, POLR2J4, ISOC1, GRP, ZNF117, PLP1, CSAD, SYNJ2, CBX5, SRP9

Link: https://ncbi.nlm.nih.gov/gene/51645
